Organism: Homo sapiens
Source: Enrichr library LINCS L1000 Chem Pert Consensus Sigs
Set type: genes differentially expressed after treatment with a drug or compound
Resource: https://maayanlab.cloud/sigcom-lincs/#/Download

Up-regulated or higher (250):
A2M, ABCC5, ABR, ACP5, ACTB, ACTN1, ADA2, ADGRE5, ADM, AEBP1, AGR2, AIDA, AK1, AKAP12, ALDH1A1, AP2A2, AQP1, AQP3, ARPP19, AUTS2, BEX4, BTBD3, C1QA, C1QB, CA12,
CALD1, CAPZB, CASP2, CD200, CD48, CD52, CD74, CD81, CD99, CDC20, CDC25B, CDCA4, CEACAM5, CHGB, COG5, COG7, COL1A2, COL4A6, COL6A2, COPS7A, CORO2A, CPVL, CREB1, CRISP3, CTSS,
CTSZ, CUL1, CUX1, DHCR7, DHFR, DKK3, DLD, DLK1, DNM1L, DSTN, DUT, EHF, EIF1AY, EIF2S3, EIF3M, ELF5, ELP5, EML4, ENG, EPCAM, ESD, ESRP1, EXPH5, FGFR3, FHL1,
GABRP, GALNT3, GALNT6, GATM, GCH1, GLS, GMCL1, GNAS, GNG10, GPNMB, GSAP, GSTP1, GSTT1, GYPC, HEBP2, HERPUD1, HES1, HLA-B, HLA-C, HLA-DQA1, HMGB2, HMGCS1, IFITM1, IFITM2, IFITM3,
IGFBP2, IGLL1, IKBKE, INAVA, INHBA, INPP5A, ISL1, ITGA6, ITGA8, JCHAIN, KDM3A, KDM5D, KLF6, KRT13, KRT15, KRT18, KRT19, KRT23, KRT5, KRT6A, KRT6B, LGALS3BP, LPAR6, LRP2, LSM5,
LSP1, LTB, LTF, LUM, LXN, LYZ, MALL, MAP7, MCM6, MEIS2, MFAP5, MLF1, MLXIP, MMP7, MMP9, MSMB, MUC5B, MXRA5, MYH11, NBL1, NKX3-1, NPIPB3, NPR3, NQO1, NR2F2,
NR4A1, NUSAP1, OAT, OSBPL10, PARVA, PCNA, PCP4, PCSK1, PCYOX1, PDE4B, PDLIM3, PERP, PFKL, PIGR, PITX1, PLAT, PLXNA2, POLR2I, POSTN, PRELID3B, PRKAR2B, PRNP, PTGIS, PTPN13, PTPRN2,
PYCARD, QPCT, RAB7A, RAP1GAP2, RASA4, RBM3, RBM38, REEP1, RETREG1, RGS10, RHOBTB3, RNF125, ROPN1B, RPIA, RPS4Y1, RPS6KA3, RRM1, RUFY3, SC5D, SCAF11, SCGB1A1, SERPINE2, SERPINF1, SFRP1, SINHCAF,
SIRT3, SLBP, SLC17A3, SLC20A2, SLC44A4, SLC47A1, SMAGP, SMPDL3A, SORBS2, SORL1, SOWAHC, SPAG6, SPRR1A, SPRR1B, SPRR3, SQLE, SRC, SRSF1, ST14, STAP2, STK10, SUMO3, TACSTD2, TAF9B, TGFB1,
TGFB1I1, TGFBR2, THBS2, TIMP1, TMEM123, TMEM158, TMEM204, TMEM230, TNFRSF21, TNFSF10, TNIK, TPRKB, TRAF5, TRIM14, TRIP13, TRMT2B, TUBA1A, TUBB4B, UGT2B28, USP9Y, UTRN, ZDHHC11, ZDHHC6, ZNF652, ZNF91

Down-regulated or lower (243):
AADAC, ABCA8, ACADVL, ADAMTS5, ADGRG2, ADIRF, ADO, AFF1, AHNAK, AIM2, ALCAM, ANXA5, APOE, APOL2, AQP9, ARHGAP29, ARHGEF10, ATP2B2, ATP6V1A, AZU1, BASP1, BATF, BCHE, BEX1, BIRC3,
BMI1, BST2, C1QL1, CAV1, CAV2, CCL17, CCL22, CCL4, CCNB1, CCND2, CD83, CDK14, CDKN1A, CDKN2C, CDO1, CDR2L, CEBPB, CFD, CFH, CHI3L1, CHI3L2, CHMP6, CHST2, CIAO3, CLU,
COL5A2, COL9A3, COX11, CSF2RB, CTH, CTSG, CX3CR1, CXCL3, CXCL8, CYBC1, CYP26B1, CYP4B1, DAXX, DCTN3, DDB2, DHDDS, DHRS2, DHRS9, DLG5, DMD, DNAJA3, DOK5, ELANE, EMP2, ENO2,
ENOPH1, EPHB2, ETNPPL, EVI2A, FAM13B, FBXO2, FCGR3B, FERMT2, FGF2, FKBP14, FLG, FLOT1, FOXD1, FPR1, FSCN1, FTH1, G0S2, GALNT1, GALNT10, GBE1, GEM, GJA1, GLA, GLDC, GPER1,
GPM6B, GPRC5A, GRAMD1C, HAL, HLA-DOB, HMG20B, HOMER1, HP, HSD11B1, HSD17B2, HSD17B4, ICAM2, IPO13, IRS1, IRS2, ITGA3, ITM2A, JMJD6, KCNK1, KIF1A, KLK6, KRT10, LBP, LEFTY1, LIMCH1,
LPAR1, LPL, LY75, LYPD1, LYST, MAGEA3, MAGEA6, MAMLD1, MECOM, MEF2C, MICALL1, MNAT1, MNDA, MRPS16, MSLN, MSRB1, MT1E, MT1F, MT1G, MT1H, MT1HL1, MT1M, MT1X, MT2A, MYDGF,
NAT1, NAXD, NCF2, NELFE, NMB, NME3, NR3C1, NRN1, NUP85, NXF3, OLFML3, P4HA1, PAAF1, PCDH17, PCGF2, PDGFRA, PGAM1, PHF1, PINK1, PLA2G2A, PLEK, POLR2H, PPP3CB, PRSS12, PSAT1,
PTGER4, PTX3, QKI, RAB11FIP1, RAB33A, RBKS, RELN, REX1BD, RGL1, RGS13, RGS4, RHOF, RNASE2, RND3, RNF5, RTN3, S100A7, S100A8, S100A9, SCGB2A2, SEC24A, SEMA3B, SEMA3C, SEMA3G, SEPHS2,
SERPINI1, SETBP1, SLC17A7, SLC39A14, SLC39A6, SLPI, SMAD6, SNAP25, SNRNP25, SNX11, SPINK1, SRGN, SRPRB, SRRM2, STUB1, SYBU, TCN1, TDO2, TENT5A, TM4SF4, TMEM100, TMT1A, TNFRSF10B, TNNT1, TPST2,
TREM1, TRIM26, TWIST1, TYRP1, UPK3B, USP7, VEGFA, VSNL1, WBP1L, WIF1, YTHDF1, ZC3H7A, ZCCHC24, ZEB2, ZFPM2, ZIC1, ZNF423, ZNF586

Gene set: SR8278
